Organism: Homo sapiens
Source: Enrichr library RummaGEO DrugPerturbations 2025
Set type: genes differentially expressed after treatment with a drug or compound
Resource: https://rummageo.com/

Up-regulated or higher (8):
- OAS1 (2'-5'-oligoadenylate synthetase 1)
- CEND1 (cell cycle exit and neuronal differentiation 1)
- TNFSF10 (TNF superfamily member 10)
- CPXM2 (carboxypeptidase X, M14 family member 2)
- GDE1 (glycerophosphodiester phosphodiesterase 1)
- PROSER1 (proline and serine rich 1)
- ALDH3B2 (aldehyde dehydrogenase 3 family member B2)
- RCBTB2 (RCC1 and BTB domain containing protein 2)

Down-regulated or lower (46):
RUNX1, AGPS, B4GALT1, NOD2, TTC39A, SERPINA6, EVI2B, EGLN2, INSM1, RERG, TFF1, CYP2B6, FGD3, STARD13, NPY1R, PPP4R4, OLFML3, SGCB, CABYR, AMFR, ATP6V1B1, ASB13, FSIP1, SCUBE2, INSYN1,
TMEM229B, ACOX2, C5AR2, SPINK4, MREG, NTN1, GATA4, CTNNBL1, C6orf141, SERPINA3, GRIK3, SERPINA5, ETNK2, TSKU, AMZ1, ADRA2A, CXCL10, EGR3, GREB1, PPM1K, TGIF2

Gene set: GSE216540 3 V 6 FULVESTRANT HUMAN
Study: GSE216540
